Organism: Homo sapiens
Source: Enrichr library LINCS L1000 Chem Pert Consensus Sigs
Set type: genes differentially expressed after treatment with a drug or compound
Resource: https://maayanlab.cloud/sigcom-lincs/#/Download

Up-regulated or higher (231):
PER2, CDK7, RRN3, SLC3A2, DDX10, PPP3CA, TESC, GRIA2, TRIM22, JCHAIN, EIF1, CDC42EP3, RTCA, KRT7, CXCL3, TIPARP, UPF3A, PYCR1, PHLDA1, ELF5, SMIM7, KIF23, TNNT1, SHMT2, CBS,
P3H2, CDC20, VEGFA, RNF6, RAP2B, PYCARD, ACTA1, HERPUD1, EIF2S2, UTP14A, NR3C1, DDB2, FDXR, CBX4, PKN1, CTH, AURKA, GREB1, NMRK1, CEBPB, ANKRD11, STEAP3, PPP1R15A, STK26, NUPR1,
XPC, SLC7A1, APOBEC3B, TIGAR, GPSM2, PFDN2, TNNI2, TIMP1, LARP6, GADD45A, TAOK3, PSMB8, INTS6, TMPRSS3, RAB11FIP2, SNAPC1, CCNB2, MOCOS, ATF4, MICAL1, OXLD1, MTHFD2, DDIT4, IER5, TPSAB1,
RSL24D1, RPF1, TOB1, KRT15, RPRD2, TES, PHGDH, RPS27L, PLK1, AKAP8L, CENPE, SLC1A5, KRT14, AREG, GOLGA8H, AZGP1, TNFRSF12A, PCK2, PMAIP1, HMMR, AMIGO2, NOSIP, MICALL1, TAX1BP3, TPSB2,
INPP1, AMZ2, PLK2, CCDC59, ARHGEF2, IRS2, MED1, XBP1, CD14, CCDC92, CX3CR1, MICAL2, HMG20B, CHAC1, IGFBP4, PDGFC, CDKN1B, SLC7A11, AVPI1, PCGF1, KPNA2, KRT17, AIMP2, PSPH, ASS1,
ASNS, KLHL41, KRCC1, PLXNB2, ABAT, CEMIP, ODC1, SH2B3, TNFRSF10B, TSC22D3, ATF1, KLK2, EIF5, EXT1, USP3, RBM34, FOSL1, HACD1, ABCG1, DDAH1, TMEM158, MYOF, IGFBP6, KIF20A, NELL2,
RNF19B, IFRD1, SLTM, GRB10, PHLDA2, ZCCHC8, FKBP11, PRNP, SENP6, UBE2S, SNAI2, CEBPG, RGS10, EVI2A, ZMAT3, CDKN3, MKNK2, EIF4EBP1, KIF14, RELB, NT5E, FNTA, SLC38A1, CAPN2, CLGN,
KLK3, PPP1R12A, ZFAND1, RXYLT1, TBL1X, PSAT1, INHBE, NDC80, RTN2, STC2, AGO3, NNMT, TRIB3, AMOTL2, ANXA3, ZYX, NOTCH1, CHMP4A, TFF1, SESN1, LRRC8D, KYAT3, PENK, PFDN4, CDKN1A,
LRIF1, PAN2, DDIT3, TTN, KRT23, ARG2, TRPS1, SLC7A5, TRIM8, COL9A2, OSR2, GSE1, AK1, CKM, BIRC2, ARL4A, XPOT, ACTC1, ZMYM2, GDF15, CDK17, PDE4D, TOM1L1, BCL3, FHL2,
SLC38A2, ATF5, MYL1, TNNC2, CIRBP, KIF5B

Down-regulated or lower (248):
ABHD3 ACKR3 ACLY ADM AK4 AKR1B10 AKR1C1 AKR1C2 AKR1C3 ALDH1A1 ALDH3B2 ALDOA ALDOC ANG ANOS1 APLP2 AQP1 ASF1B ASPH ATP1B1 ATP5MC3 B4GALT5 B4GAT1 BAALC BACE2
BHLHE40 BHLHE41 BLMH BMP2 BNIP3 BNIP3L CA2 CA9 CADM1 CARMIL1 CASP2 CCNE2 CD200 CD59 CD99 CDC25A CDC45 CDC6 CDH2 CDK1 CDK2 CENPU CETN2 CFI CHEK2
CLDN10 CLU COL6A1 CPOX CSTB CXADR CXCL14 CYB5A CYP4B1 DBI DCK DCTPP1 DEFB1 DEPP1 DHCR24 DHCR7 DHFR DHRS9 DTL EDNRB EGLN3 EIF1AY EIF5A EMP2 ENO2
ERO1A F2R F2RL1 FABP4 FABP5 FABP7 FAM162A FANCI FAR2 FCGBP FEN1 FGFR3 GATM GCA GINS1 GINS2 GJA1 GLO1 GLUL GOLT1B GPC3 GPI GPNMB GPR137B GPX3
GSTA1 GSTP1 GUCY1A1 HACD3 HAT1 HBB HELLS HEY1 HILPDA HNRNPL HOPX HPGD HPRT1 HS3ST1 HSPA1A HSPA2 HSPA8 HSPD1 HSPE1 IDH2 IFI44L IL17RB IL1R1 IMPA2 INSIG1
INSR KCNJ2 KDM5D KLF6 KRT13 LAPTM4B LBH LIG1 LPCAT1 LRP4 LY6D MAF MAN2A1 MARCKS MARCKSL1 MCM10 MCM2 MCM3 MCM4 MCM5 MCM6 MELK MGP MGST3 MLEC
MLLT11 MMP12 MPZL2 MSH2 MSH6 MSMO1 MSX1 MYBL2 MYH10 NDRG1 NPC2 OAT P4HA1 P4HA2 PAICS PCSK5 PFKFB3 PGK1 PGM1 PI3 PLIN2 PLOD2 POLA1 POLE2 PPIF
PRDX1 PRDX2 PRKD3 QPRT RAD51AP1 RAD54B RAD9A RAPGEF5 RBBP4 RFC2 RFC4 RGS5 RNASE1 RPS4Y1 RPS5 RRM1 RRM2 S100A7 S100A9 SCD SDC2 SELENOP SERPINB9 SFTPA2 SFTPC
SLC16A1 SLC19A1 SLC1A1 SLC25A1 SLC37A4 SLC39A8 SNRNP25 SOX4 SPAG4 SPARC SPARCL1 SPINK5 SPON1 SPRR3 SPTSSA SRSF1 SST STC1 SYNE2 TACSTD2 TCIM TFPI TFRC THBD TM4SF1
TMEM14A TMEM45A TMEM51 TMEM97 TNFSF10 TPD52 TSPAN13 TSPAN7 TUBB TUBB2A TXN UBR7 UCHL1 UCP2 UNG VCAM1 VWF WDR76 WEE1 WFDC2 WLS WWTR1 ZWINT

Gene list: MK-1775
